Organism: Homo sapiens
Source: Enrichr library LINCS L1000 Chem Pert
Set type: genes differentially expressed after treatment with a drug or compound
Resource: https://clue.io/

Up-regulated or higher (119):
- AAK1 (AP2 associated kinase 1)
- ABHD5 (abhydrolase domain containing 5, lysophosphatidic acid acyltransferase)
- ACACA (acetyl-CoA carboxylase alpha)
- ACAP1 (ArfGAP with coiled-coil, ankyrin repeat and PH domains 1)
- ACO2 (aconitase 2)
- ACSL5 (acyl-CoA synthetase long chain family member 5)
- ACTB (actin beta)
- ACTL8 (actin like 8)
- ADAMTS9 (ADAM metallopeptidase with thrombospondin type 1 motif 9)
- ADGRB1 (adhesion G protein-coupled receptor B1)
- AGK (acylglycerol kinase)
- AK2 (adenylate kinase 2)
- AMELX (amelogenin X-linked)
- AMIGO2 (adhesion molecule with Ig like domain 2)
- ANKRD10 (ankyrin repeat domain 10)
- ANP32A (acidic nuclear phosphoprotein 32 family member A)
- AOC4P (amine oxidase copper containing 4, pseudogene)
- APEH (acylaminoacyl-peptide hydrolase)
- ARHGAP12 (Rho GTPase activating protein 12)
- ARHGAP15 (Rho GTPase activating protein 15)
- ARHGAP25 (Rho GTPase activating protein 25)
- ARHGEF3 (Rho guanine nucleotide exchange factor 3)
- ARID1A (AT-rich interaction domain 1A)
- ARMH3 (armadillo like helical domain containing 3)
- ASRGL1 (asparaginase and isoaspartyl peptidase 1)
- ATP2C1 (ATPase secretory pathway Ca2+ transporting 1)
- ATPAF2 (ATP synthase mitochondrial F1 complex assembly factor 2)
- B4GALT3 (beta-1,4-galactosyltransferase 3)
- BABAM2 (BRISC and BRCA1 A complex member 2)
- BAHD1 (bromo adjacent homology domain containing 1)
- BAP1 (BRCA1 associated deubiquitinase 1)
- BECN1 (beclin 1)
- BLK (BLK proto-oncogene, Src family tyrosine kinase)
- BOP1 (BOP1 ribosomal biogenesis factor)
- C5 (complement C5)
- CCKBR (cholecystokinin B receptor)
- CCL25 (C-C motif chemokine ligand 25)
- CCND2 (cyclin D2)
- CD6 (CD6 molecule)
- CDHR1 (cadherin related family member 1)
- CGREF1 (cell growth regulator with EF-hand domain 1)
- CHI3L1 (chitinase 3 like 1)
- CLN5 (CLN5 lysosomal BMP synthase)
- CMPK1 (cytidine/uridine monophosphate kinase 1)
- CNOT8 (CCR4-NOT transcription complex subunit 8)
- COA1 (cytochrome c oxidase assembly factor 1)
- COPS8 (COP9 signalosome subunit 8)
- CPNE3 (copine 3)
- CPS1 (carbamoyl-phosphate synthase 1)
- CPS1-IT1 (CPS1 intronic transcript 1)
- CRHR1 (corticotropin releasing hormone receptor 1)
- CSN1S1 (casein alpha s1)
- CST8 (cystatin 8)
- CSTF1 (cleavage stimulation factor subunit 1)
- CTTN (cortactin)
- CYP4A11 (cytochrome P450 family 4 subfamily A member 11)
- CYTH1 (cytohesin 1)
- DAXX (death domain associated protein)
- DENR (density regulated re-initiation and release factor)
- DERA (deoxyribose-phosphate aldolase)
- DGKZ (diacylglycerol kinase zeta)
- DHRS12 (dehydrogenase/reductase 12)
- DIAPH1 (diaphanous related formin 1)
- DIDO1 (death inducer-obliterator 1)
- DNAH3 (dynein axonemal heavy chain 3)
- DNAJC15 (DnaJ heat shock protein family (Hsp40) member C15)
- DNTTIP2 (deoxynucleotidyltransferase terminal interacting protein 2)
- DYNLT1 (dynein light chain Tctex-type 1)
- EBP (EBP cholestenol delta-isomerase)
- EI24 (EI24 autophagy associated transmembrane protein)
- EIF4B (eukaryotic translation initiation factor 4B)
- ERLIN1 (ER lipid raft associated 1)
- ESR1 (estrogen receptor 1)
- FBXL12 (F-box and leucine rich repeat protein 12)
- FGFR2 (fibroblast growth factor receptor 2)
- FGG (fibrinogen gamma chain)
- FZD7 (frizzled class receptor 7)
- GCAT (glycine C-acetyltransferase)
- GNAI2 (G protein subunit alpha i2)
- GOLGB1 (golgin B1)
- GTF2E2 (general transcription factor IIE subunit 2)
- HCCS (holocytochrome c synthase)
- HLF (HLF transcription factor, PAR bZIP family member)
- IGHM (immunoglobulin heavy constant mu)
- IKBKE (inhibitor of nuclear factor kappa B kinase subunit epsilon)
- KIF15 (kinesin family member 15)
- KIF5C (kinesin family member 5C)
- LRPAP1 (LDL receptor related protein associated protein 1)
- MAIP1 (matrix AAA peptidase interacting protein 1)
- ODR4 (odr-4 GPCR localization factor homolog)
- OGG1 (8-oxoguanine DNA glycosylase)
- P4HA2 (prolyl 4-hydroxylase subunit alpha 2)
- PHGDH (phosphoglycerate dehydrogenase)
- PKP3 (plakophilin 3)
- PLXND1 (plexin D1)
- PRKAR1A (protein kinase cAMP-dependent type I regulatory subunit alpha)
- PRKAR1B (protein kinase cAMP-dependent type I regulatory subunit beta)
- PTK2B (protein tyrosine kinase 2 beta)
- PWP1 (PWP1 homolog, endonuclein)
- REG1CP (regenerating family member 1 gamma, pseudogene)
- RFC2 (replication factor C subunit 2)
- RUFY3 (RUN and FYVE domain containing 3)
- SLC37A4 (solute carrier family 37 member 4)
- SMC1A (structural maintenance of chromosomes 1A)
- SPACA9 (sperm acrosome associated 9)
- STX1A (syntaxin 1A)
- TBC1D9B (TBC1 domain family member 9B)
- TLCD3A (TLC domain containing 3A)
- TMCO1 (transmembrane and coiled-coil domains 1)
- TRAPPC11 (trafficking protein particle complex subunit 11)
- TRIM13 (tripartite motif containing 13)
- UBE3C (ubiquitin protein ligase E3C)
- UBQLN2 (ubiquilin 2)
- VWA7 (von Willebrand factor A domain containing 7)
- ZNF821 (zinc finger protein 821)
- ZNF83 (zinc finger protein 83)
- ZNF862 (zinc finger protein 862)
- ZNF91 (zinc finger protein 91)
- ZSCAN12 (zinc finger and SCAN domain containing 12)

Down-regulated or lower (106):
FAM53B RFC5 IDH3A BIRC3 KPNA3 PREPL NR4A3 TIMM9 KCNK5 PTPN13 INO80B ASPH NRP1 KLK13 AHCYL2 ATXN10 WSB1 XRCC4 PNLIPRP2 PPP6R1 TCF12 INTS9 PRPF18 LGR4 ATP8B2
KLHL22 DKFZP434A062 FAM182B PMPCA DEFB1 IQCH TCP11L1 NCAPD2 CTSE NEUROD6 COPS8 ADCK2 PPIC JMJD7 IL16 SYNRG PLPP3 CASP1 ST3GAL6 NR2F6 NPBWR2 IGFBP1 NCR1 FGFR3 ITGB3
P2RY14 IGHM OSBPL7 ZFAND5 RPAP1 SYTL2 PRDM16 EPS8 COLGALT2 CRYBB1 DTNA RENBP PPIB ABCF2 RBCK1 RPL10L ECPAS KHDRBS3 KRT6B DTX2 KRT31 CARD10 PRY PMP22 KIF17
COX7B ALDH3A2 PPP2R5D BMAL1 IMPG1 BABAM2 KIAA0319L ANKRA2 DPF2 ADRA1A POLR2I ITGB4 MEAK7 APMAP BCKDHB SKIC2 RARB P2RY2 NUBP2 PTPRB KAT7 SHTN1 REEP4 ALG12 TEAD3
ZWILCH DPT TDRD3 BCL6 PPP1CA PGAM1

Set: CPC006 RMGI 6H-curcubitacin i-10.0
